Gene set: TAK-901_SW 1271
Species: Homo sapiens
Database: Harmonizome dataset Tahoe Therapeutics Tahoe 100M Perturbation Atlas
Description: TAK-901 perturbation in SW 1271 cell line (Tahoe Therapeutics)
Set type: drug perturbation
Association: gene-drug perturbation associations by differential expression of gene following drug perturbation
Measurement: gene expression by RNA-seq

Increased expression (100):
- HSP90B1 (heat shock protein 90 beta family member 1)
- FNDC3B (fibronectin type III domain containing 3B)
- ZSWIM6 (zinc finger SWIM-type containing 6)
- CD44 (CD44 molecule (IN blood group))
- HIVEP2 (HIVEP zinc finger 2)
- SMAD3 (SMAD family member 3)
- LDHA (lactate dehydrogenase A)
- TPT1 (tumor protein, translationally-controlled 1)
- MACF1 (microtubule actin crosslinking factor 1)
- DSCAM (DS cell adhesion molecule)
- INTS6 (integrator complex subunit 6)
- CRIM1 (cysteine rich transmembrane BMP regulator 1)
- SQSTM1 (sequestosome 1)
- PRKCA (protein kinase C alpha)
- ABL2 (ABL proto-oncogene 2, non-receptor tyrosine kinase)
- HMGA2 (high mobility group AT-hook 2)
- HSP90AB1 (heat shock protein 90 alpha family class B member 1)
- HSP90AA1 (heat shock protein 90 alpha family class A member 1)
- PALM2AKAP2 (PALM2 and AKAP2 fusion)
- ENO1 (enolase 1)
- DST (dystonin)
- FMNL2 (formin like 2)
- HDAC9 (histone deacetylase 9)
- ANGPTL4 (angiopoietin like 4)
- PLOD2 (procollagen-lysine,2-oxoglutarate 5-dioxygenase 2)
- FTH1 (ferritin heavy chain 1)
- ZC3HAV1 (zinc finger CCCH-type containing, antiviral 1)
- SAMD4A (sterile alpha motif domain containing 4A)
- SMURF2 (SMAD specific E3 ubiquitin protein ligase 2)
- HNRNPH1 (heterogeneous nuclear ribonucleoprotein H1)
- AKAP12 (A-kinase anchoring protein 12)
- ABTB2 (ankyrin repeat and BTB domain containing 2)
- ASPH (aspartate beta-hydroxylase)
- VMP1 (vacuole membrane protein 1)
- KCNMA1 (potassium calcium-activated channel subfamily M alpha 1)
- AKAP13 (A-kinase anchoring protein 13)
- ZBTB20 (zinc finger and BTB domain containing 20)
- CANX (calnexin)
- EXT1 (exostosin glycosyltransferase 1)
- PKM (pyruvate kinase M1/2)
- GOLGB1 (golgin B1)
- MBD5 (methyl-CpG binding domain protein 5)
- PTK2 (protein tyrosine kinase 2)
- NEDD4 (NEDD4 E3 ubiquitin protein ligase)
- PARD3 (par-3 family cell polarity regulator)
- ANKRD11 (ankyrin repeat domain 11)
- SPTAN1 (spectrin alpha, non-erythrocytic 1)
- EIF4G2 (eukaryotic translation initiation factor 4 gamma 2)
- TRIO (trio Rho guanine nucleotide exchange factor)
- FNIP1 (folliculin interacting protein 1)
- HSPA5 (heat shock protein family A (Hsp70) member 5)
- PMEPA1 (prostate transmembrane protein, androgen induced 1)
- CD55 (CD55 molecule (Cromer blood group))
- SRRM2 (serine/arginine repetitive matrix 2)
- HSPA8 (heat shock protein family A (Hsp70) member 8)
- AHNAK (AHNAK nucleoprotein)
- BHLHE40 (basic helix-loop-helix family member e40)
- GPHN (gephyrin)
- ANO6 (anoctamin 6)
- ANXA2 (annexin A2)
- TAS2R14 (taste 2 receptor member 14)
- MKLN1 (muskelin 1)
- BOD1L1 (biorientation of chromosomes in cell division 1 like 1)
- IGF2BP3 (insulin like growth factor 2 mRNA binding protein 3)
- SH3KBP1 (SH3 domain containing kinase binding protein 1)
- NAV3 (neuron navigator 3)
- FLNB (filamin B)
- PPP1R15A (protein phosphatase 1 regulatory subunit 15A)
- EGR1 (early growth response 1)
- B2M (beta-2-microglobulin)
- RBM39 (RNA binding motif protein 39)
- RAPGEF6 (Rap guanine nucleotide exchange factor 6)
- BTG1 (BTG anti-proliferation factor 1)
- AEBP2 (AE binding protein 2)
- RPS3 (ribosomal protein S3)
- ZNF638 (zinc finger protein 638)
- ANKHD1 (ankyrin repeat and KH domain containing 1)
- TTC17 (tetratricopeptide repeat domain 17)
- AHNAK2 (AHNAK nucleoprotein 2)
- TLE4 (TLE family member 4, transcriptional corepressor)
- SMYD3 (SET and MYND domain containing 3)
- HPCAL1 (hippocalcin like 1)
- S100A10 (S100 calcium binding protein A10)
- CLIP1 (CAP-Gly domain containing linker protein 1)
- ATM (ATM serine/threonine kinase)
- DIAPH1 (diaphanous related formin 1)
- SIK3 (SIK family kinase 3)
- MYH9 (myosin heavy chain 9)
- BCAR3 (BCAR3 adaptor protein, NSP family member)
- AKT3 (AKT serine/threonine kinase 3)
- DPYD (dihydropyrimidine dehydrogenase)
- ANKRD17 (ankyrin repeat domain 17)
- ZEB1 (zinc finger E-box binding homeobox 1)
- ITGA2 (integrin subunit alpha 2)
- IGF2BP2 (insulin like growth factor 2 mRNA binding protein 2)
- ARHGEF12 (Rho guanine nucleotide exchange factor 12)
- TPI1 (triosephosphate isomerase 1)
- HNRNPU (heterogeneous nuclear ribonucleoprotein U)
- EHMT1 (euchromatic histone lysine methyltransferase 1)
- PCCA (propionyl-CoA carboxylase subunit alpha)

Decreased expression (100):
NAMPT HILPDA TOP2A TPX2 GAPDH RPLP1 TMEM123 SGO2 SNX14 ERO1A CENPF BSG NUP58 NUCKS1 PTMA INSIG1 DIAPH3 SLC2A3 RAB33B SMC4 SREK1 PDGFA MIS18BP1 RPL7 PRR11
ANKRD37 ECT2 AP2B1 CEP295 WDR45B HELZ LDHB ZBTB10 SEPTIN7 RPLP0 ADAM17 ANP32B HJURP UGCG PERP PHF21A PPP2R5E PPDPF HMMR USP3 FANCI ANLN CENPC KIF18B CITED2
TUBA1B MKI67 AURKA GPRC5A LMAN1 TOMM20 FAM76B DLGAP5 PREPL RAD21 CD46 HBP1 NGLY1 YAF2 SRSF11 SOD2 RPS20 ELF2 PDS5B TAF1D CDK19 UBE2G1 PSMD14 KIF4A RTN4
ZBTB43 PHF20 ARFGAP3 CNTRL TTK PFN1 BASP1 SNX1 NDFIP1 ACTR2 LGALS1 RAI1 BLTP2 CEP57L1 EEF1G SERF2 TOM1L1 NCAPG2 TBC1D15 TERF2IP STMN1 COPB1 CAV1 RBPJ RLIM
